CPC009 A549 6H-BRD-K55722623-10.0
Homo sapiens, Enrichr library LINCS L1000 Chem Pert

Set type: genes differentially expressed after treatment with a drug or compound
Resource: https://clue.io/

Up-regulated or higher (57):
- ADRA1A (adrenoceptor alpha 1A)
- AFF1 (ALF transcription elongation factor 1)
- ATP6V0E1 (ATPase H+ transporting V0 subunit e1)
- ATP6V1F (ATPase H+ transporting V1 subunit F)
- B9D2 (B9 domain containing 2)
- BCKDHB (branched chain keto acid dehydrogenase E1 subunit beta)
- BLMH (bleomycin hydrolase)
- BTF3P11 (basic transcription factor 3 pseudogene 11)
- C6orf62 (chromosome 6 open reading frame 62)
- CD24 (CD24 molecule)
- CD4 (CD4 molecule)
- CDC14A (cell division cycle 14A)
- CDC14B (cell division cycle 14B)
- CDT1 (chromatin licensing and DNA replication factor 1)
- CEP72 (centrosomal protein 72)
- CPNE3 (copine 3)
- CRBN (cereblon)
- DECR2 (2,4-dienoyl-CoA reductase 2)
- DEXI (Dexi homolog)
- DICER1 (dicer 1, ribonuclease III)
- DLEC1 (DLEC1 cilia and flagella associated protein)
- DNASE2 (deoxyribonuclease 2, lysosomal)
- DUT (deoxyuridine triphosphatase)
- FAM53B (family with sequence similarity 53 member B)
- GMFB (glia maturation factor beta)
- H2BC8 (H2B clustered histone 8)
- HLF (HLF transcription factor, PAR bZIP family member)
- HLTF (helicase like transcription factor)
- HNF4A (hepatocyte nuclear factor 4 alpha)
- HTR2C (5-hydroxytryptamine receptor 2C)
- HTR3A (5-hydroxytryptamine receptor 3A)
- HTR5A (5-hydroxytryptamine receptor 5A)
- IL16 (interleukin 16)
- ITGB3 (integrin subunit beta 3)
- ITGB5 (integrin subunit beta 5)
- ITSN2 (intersectin 2)
- KDM4B (lysine demethylase 4B)
- KLK3 (kallikrein related peptidase 3)
- KRT31 (keratin 31)
- LSM14A (LSM14A mRNA processing body assembly factor)
- MARS1 (methionyl-tRNA synthetase 1)
- NAV2 (neuron navigator 2)
- NPRL3 (NPR3 like, GATOR1 complex subunit)
- NR2F6 (nuclear receptor subfamily 2 group F member 6)
- NRCAM (neuronal cell adhesion molecule)
- PNLIPRP2 (pancreatic lipase related protein 2 (gene/pseudogene))
- PPFIBP2 (PPFIB scaffold protein 2)
- PPIA (peptidylprolyl isomerase A)
- PRPF40A (pre-mRNA processing factor 40A)
- PSMD10 (proteasome 26S subunit, non-ATPase 10)
- PTGDR (prostaglandin D2 receptor)
- RASGRF1 (Ras protein specific guanine nucleotide releasing factor 1)
- RFC5 (replication factor C subunit 5)
- SOS2 (SOS Ras/Rho guanine nucleotide exchange factor 2)
- SSBP2 (single stranded DNA binding protein 2)
- ST3GAL6 (ST3 beta-galactoside alpha-2,3-sialyltransferase 6)
- TLR5 (toll like receptor 5)

Down-regulated or lower (47):
ADCY2, APBB2, ARHGAP28, ATXN7L1, BBLN, BRCA1, C1orf56, CAAP1, CASK, CD86, CD8A, CDC14B, CEP57, COL4A3, CPS1-IT1, CRHR2, CSF2RA, CSNK1A1, CTRL, CYLD, DLG3, DSN1, EGFR, ELAC1, EPS15,
EPS8L1, EPX, ESR1, FAM169A, FGA, GTF2E2, HBB, HGF, IDH2, IL6, LMF2, PIK3CA, SNX11, SPP1, STUM, SYK, TANK, TDRD3, XBP1, ZNF814, ZNF821, ZNHIT2
